Organism: Homo sapiens
Source: Harmonizome dataset CM4AI KOLF21J CRISPRi Gene Perturbation Atlas
Set type: gene perturbation
Association: gene-gene perturbation associations by differential expression of gene A following perturbation of gene B
Measurement: gene expression by RNA-seq

Increased expression (221):
EBI3, ADGRG1, ATP1A4, GC, ALB, EMP1, ACSM4, CCDC42, KCNIP3, SCN10A, CALCA, IL12RB1, TBC1D28, IP6K3, OTOA, AQP7, BTNL8, S100A14, CLDN14, C17orf78, CLCF1, SERPINA10, GJA10, TNFSF15, LILRB3,
SERPINA12, CELF3, CELF6, OLIG3, DSG3, SOX18, CYP4A11, CLEC19A, LGALS4, ADH1B, SLC22A9, SPAG6, KIAA1755, ST8SIA4, NLRP3, NPR3, ANXA2R, KRTAP13-4, NMUR2, ITIH6, CSNK2A3, GFI1, ANKRD34A, F7, GUCY2F,
OXT, ATOH8, BMP5, AIRE, CLEC2A, FGD2, CIMIP1, RHCG, STX11, FMO1, TRIM31, MYPN, FCMR, GRAP, LRTM3, MYH6, RAX2, TEKTL1, LINC02268, C8orf90, H3C3, TMEM225B, CPHXL2, GMCL2, SLC7A13,
OSTN, SDR16C5, LRRN4CL, ERVFRD-1, TEX101, PTGDR2, KLHL30, OR51B5, AKAP4, NTRK1, TMPRSS11F, CLEC3A, WNT11, GPR83, PCK1, SLC9A2, SLC45A2, MYH15, C1orf162, SCRT2, OR2J1, SOX1, FOXG1, RRH, MDGA1,
C6orf163, POF1B, CSTA, CHRNA2, LCT, CNTF, TBX2, TMEM132D, PRF1, GP1BB, KRT13, PTPN22, HSF5, GPR50, NRN1L, SLFN12L, TEKT2, BTNL2, CYSLTR1, EVPLL, C2CD4A, DRD3, FAM209A, COMP, PAGE1,
TAF7L, IL1A, SLC11A1, AKNAD1, NIPAL4, LAIR1, HMGCS2, MAP3K19, LOXHD1, ADAMDEC1, IL19, DEFB119, WDFY4, MORN5, POU4F2, SERPINB4, REG1A, KCNA1, HHIPL2, LRRC74A, TMEM86A, LAMP3, CELSR2, CD80, FKBP1C,
CLEC18A, C1orf185, ATP6V0D2, FCAR, SERPINC1, ALOX15B, LPAR5, OPRK1, GRAP2, ANGPTL4, GPR61, LHX5, CHRM4, OR52N1, GJC2, ADAM18, FAM186B, WDR89, TUT1, CC2D1A, ARL5B, OPN1SW, SP3, ANKHD1, ACAD11,
TCEAL4, NSDHL, PTPN9, ZBTB20, SLC25A39, NUAK2, FOXN4, CTXN1, ALKAL1, SAXO5, SLC4A5, LRRIQ4, LONRF2, MST1, CHTF8, KLHL34, LRRC38, TOR1A, PTBP1, NFKBIL1, TNPO3, LRRIQ3, CCDC66, KNL1, MIPOL1,
TCN2, TFR2, TNS1, POLR2C, SRRM1, CD302, COL4A4, PARD6G, MBIP, KCNH2, KIAA0408, SLC27A6, PRPF40A, CDK5, NDUFS7, LHX4, ONECUT2, ZNF786, TRIM46, VTI1B, SYTL1

Decreased expression (113):
KCTD21 S1PR1 MEOX2 ZNF79 SYCE3 SLC49A3 VSTM2L TNNI1 NFE2 LOXL4 IL17B CD8A IMPG2 GRAPL PTPRQ AADACL3 HEATR9 SLC22A13 FREM3 YY2 ADTRP TAS2R19 LGALS9 TMC8 CD160
TIE1 POTEJ LEF1 FAM131C LCN10 KCNE4 AQP4 MYLK3 NPIPB9 CCDC196 SPATA16 MYBPHL USP2 GABBR2 ACRBP PRMT7 STK16 AHSA1 C7orf78 ZNF274 ZNF182 KIF20B SH2D3C SFI1 MKKS
NUTM2E GPATCH2L ACBD7 SCG5 POU2AF3 ZNF674 CEP164 SV2A PIK3C3 NDUFA9 GABBR1 CASP10 NAA16 TRIOBP FKBP1B C4orf36 NCAN HTRA3 GREM2 GBF1 UGGT1 TYMS ANAPC15 UNC50 CCDC152
GHRHR IL15RA EFHB ARHGEF33 ZNF668 PLAC1 POGLUT2 RAMP3 VPS45 WDR88 AGAP1 BLOC1S3 SIKE1 CCDC138 RETREG2 USP14 RINT1 SEPTIN6 ZNG1B ABCB5 SAMD14 PCDH17 GFER STOML2 ZNF268
VKORC1 SLC39A9 RNF216 RIOX1 CDC27 LPIN3 KANSL3 APOE HELB HCLS1 GRWD1 ACHE CEP83

Gene list: ZFP90
ZFP90 zinc finger protein (NCBI Entrez Gene Database, 146198)
